Organism: Rattus norvegicus
Source: Enrichr library DrugMatrix
Set type: genes differentially expressed in rat or human cells and tissues after a compound
Resource: https://ntp.niehs.nih.gov/drugmatrix/

Up-regulated or higher (276):
Fgf9, LOC679725, Herpud1, Mrps33, Mmp2, Lrpprc, Bpnt1, Os9, Cert1, Rbp1, Pttg1ip, Rbbp7, Wapl, Tmed7, Ccl6, Emc3, Slc38a2, Acsl4, Pfkfb1, Pgcka1, UGT1A6, Chchd3, Pitpnb, Ctla2a, Hnrnpk,
Lsm14a, Uqcrh, Slc38a4, Pon2, Hdip1, Stat3, Lmbrd1, Cnppd1, Ivns1abp, Vegfa, Spcs3, Rcl1, Dram2, G6pc1, Uqcrc2, Scn4a, Fmo3, Ctsf, Hadh, Acadm, Pbld1, Pnpla2, Cd302, Wdr13, Vmp1,
Ppp1cb, Tmem256, Luc7l2, Mogs, Acadvl, Fmo5, Rpl32, Arhgef3, Rps11, Sf3b2, Il6r, Aldh3a2, Nit1, Tcp1, Popdc2, Ltap1, Ndfip1, Rheb, Cfap20, C2, Tmed9, Zfp260, Mfsd2a, Crem, Vdac2,
Rps8, Kgd4, Cdc50a, Rps20, Polg2, C5l1, Mtarc2, Selenoi, Pnrc1, Arl2bp, Churc1, Rnase4, Psma2, Pcca, Hmga2, Wbp1l, Depp1, Rbis, Nrbp2, Ugp2, Serpina10, Pfdn5, Sypl1, Fndc3a, Marchf6,
Mat2b, Rpl10a, Tbca, Pgam1, Srsf5, Hacl1, Washc3, Ctsl, Fahd2a, Grpel1, Sts, Rab17, C5h1orf50, Zfp36l1, Isca2, Minpp1, Ube2b, C1qa, Tmem11, Timm10, Serpina3n, Npm1, Osbpl9, Slco2b1, Psme1,
Inhbe, Smim14, Abcb11, Nptxr, Canx, F5, Pcbp1, Decr1, Prodh1, Txn1, Fth1, Pecr, RGD1564906, Cp, Rps19, Tm9sf2, Cdv3l1, Cdh1, Sephs2, Nfib, Cbs, Son, Aldh6a1, Uox, As3mt,
Ppif, Slc25a25, Ppp1r3c, Cmbl, Rbm8a, Pkdcc, Cul3, Pdia5, Ifrd1, Tgoln2, Cept1, HIAT1, Cisd1, Sult1a1, Ndufa5, Fbxw5, Atg12, Apoe, Mrps31, Rsl1d1, Bckdhb, Papss2, Btbd1, C17h6orf62-ps1, Mtx2,
Insig2, Tmem14c, Hspe1, Zfp354a, Uba2, Havcr1, Gpat4, Banf1, Klf15, Pold4, Tmem38b, Clk4, RT1-Da, Map2k5, Bnip3l, Itpa, Apoa2, Nlgn2, Ahcy, Gstt3, Glyatl2, Atp1b1, Eif3h, Gnpnat1, Stt3b,
Cltc, Zfand6, Retreg1, Rps6, Rpl12, Hnrnpm, Nek7, Mat1a, Diaph1, Mtss1, Rab5if, Cyp2j3, Txnip, Kynu, Myo1b, Srsf11, Ece1, Ptcd3, Pum3, Rpsa, Ccdc80, Sdf4, Pitrm1, Ccdc47, Vim,
C3, Arf4, Igfbp2, Nudt4, Mrps35, Plpbp, Cox7b, Dpyd, Akr1c14, Adora3, Klkb1, Aspg, Glul, F10, Psma5, Zfp189, Cpt1a, Naxd, Aadat, Emc2, Ankrd13c, Nqo1, Rpl23, Tsc22d3, Acox1,
Acox2, Rbm39, Ppcs, Cd74, Ubl3, Cr1l, Snx5, Eif5, Gls2, Glod5, Sds, Phb2, Cdo1, Nupr1, Mrpl28, Vdac3, Tat, Egfr, C1galt1c1, Slc40a1, Ammecr1l, Erlin1, Cyp7a1, Tacr1, Hprt1,
Rbbp6

Down-regulated or lower (324):
Abcc6, Abhd14b, Acaa2, Acadl, Acads, Acly, Acp3, Acsl1, Acta2, Adh1c, Adh4, Adipor2, Adtrp, Agt, Ak3, Akr1a1, Akr1d1, Akr7a3, Alad, Alb, Anapc5, Ang, Ankrd46, Apcs, Apoa1,
Apoc1, Arg1, Arhgef19, Asgr2, Asic3, Atp5f1a, Atp5f1c, Atp5f1d, Atp5mc1, Atp5mc2, Atp5po, Atp6v0b, Avpr1a, Azgp1, Baat, Bkgd, Bri3, Bsg, C4bpa, C4bpb, C9, Ca3, Cavin3, Ccs, Cdc42,
Cela1, Ces1c, Cfi, Cfl1, Cib2, Cideb, Clu, Comt, Cope, Cops9, Copz1, Copz2, Cox5a, Cpb2, Cpq, Creg1, Crot, Crym, Csad, Csrp1, Ctdsp1, Cth, Ctsc, Ctss, Cuta,
Cxcl1, Cxcl12, Cyp2a2, Cyp2c11, Cyp2c22, Cyp2c6, Cyp2e1, Cyp3a18, Cyp3a23-3a1, Cyp4f6, Cyp51, Dcxr, Ddc, Dgat2, Dhrs1, Dhrs3, Dio1, Dnajc3, Dpys, Ebp, Ebpl, Echs1, Eci3, Eef2, Enpp2,
Ephx1, Erp29, Etfb, Ethe1, Exosc4, Fabp1, Fabp7, Fads1, Fads2, Fah, Farsb, Fasn, Fbp1, Fgb, Fkbp11, Ftcd, Furin, G0s2, Gamt, Gbe1, Gc, Gcgr, Gchfr, Gck, Gckr,
Gclm, Gda, Ghdc, Gjb1, Gnmt, Grhpr, Gsta2, Gstm1, Gsta3, Gucy1b2, Haao, Hacd2, Hal, Hao2, Hcfc1r1, Hoga1, Hp, Hpn, Hrg, Hsd17b2, Hsd17b6, HSD3B, Hspa5, Hspb3, Iah1, Ibsp,
Idi1, Itih3, Itih4, Katnbl1, Kcna2, Khk, Kmt2b, Lage3, Lamp2, Lamtor1, Lcat, Ldha, Ldhal1, Lipc, Lman1, Lrp1, Macrod1, Manf, Masp2, Mbl1, Me1, Mgat3, Mgat4b, Mgst1, Micos10,
Mif, Mpc1, Mpst, Mrpl17, Mrps5, Msmo1, Msrb1, Mst1, Mtarc1, Mvk, Myh9, Naxe, Ncln, Ndufb10, Ndufb8, Ndufs7, Ndufv2, Ninj1, Nipsnap3a, Nit2, Nme2, Nme3, Nr1h4, Nrep, Nsdhl,
Nt5e, Ntmt1, Nubp1, Nudt16l1, Orm1, Osgin1, Otc, Oxa1l, P4hb, Pabir1, Pdia4, Pdk1, Pemt, Pgap6, Pgls, Pigr, Pklr, Plbd2, Plg, Pc, Polr2i, Pon1, Ppp1ca, Ppp2r1b, Prdx1,
Prkd3, Proc, Prodh2, Prph, Psmb3, Psmb7, Psme2, Psmg1, Rai14, Rarres2, Rcbtb2, Retsat, Rexo2, RGD1565157, Rida, Rnf5, Rnls, Rpl10, Rpl29, Rpl39, Rpl6, Rps10, Rps15, Rps17, Rps3a,
Samm50, Sc5d, Sccpdh, Scp2, Sdf2l1, Sdhb, Selenof, Selenop, Selenow, Serf2, Serpina3c, Serpina3m, Serpind1, Serping1, Shmt2, Sigmar1, Slc10a1, Slc19a2, Slc22a1, Slc22a18, Slc25a10, Slc25a20, Slc25a30, Slc27a2, Slc2a2,
Slc37a4, Slc66a2, Slc6a13, Smad5, Smpd1, Snw1, Snx3, Sod1, Sparc, Spp2, Srd5a1, Stac3, Stard10, Stmp1, SULT1C1, Sult1e1, Sult2a1, Tcea3, Tgm2, Tmbim6, Tmem176a, Tmem205, Tmem223, Tmem53, Tmem97,
Tnfsf12, Tpsb2, Tpt1, Tram1, Trappc1, Trappc6a, Trim28, Tsc22d1, Tst, Ttc1, Ttn, Tuba1b, Tubb4b, Ugt2b15, Upb1, Urah, Usf2, Vkorc1, Vps25, Vps29, Vtn, Wfdc2, Ybx1

Gene set: Niacin-2625 mg/kg in Water-Rat-Liver-0.25d
